# TMEM263

Organism: Homo sapiens
Source: CM4AI KOLF21J CRISPRi Gene Perturbation Atlas, Harmonizome

Up-regulated genes (268):
A3GALT2, ABCB1, ABRA, ACKR2, ADAM8, AHCYL2, AKR7A3, ALDH3B1, ANGPTL8, ANKRD33, APOBEC3H, APOC1, APOH, APOL1, AQP9, ASB12, ASIC3, ATP5MGL, AURKC, AVPR2, BCAN, BCAP29, BPIFB1, BTK, C19orf67,
C1orf87, C2orf78, C4orf50, C6orf58, C9, CA12, CACNA1E, CALHM1, CCDC112, CCDC87, CD1D, CD48, CDCP2, CDK1, CELF3, CERS2, CFAP126, CFAP276, CFB, CFHR3, CHRD, CHRND, CLC, CLEC4E, CNTN3,
COL17A1, COL18A1, COMT, COX7A1, CSDE1, CSF1R, CSTL1, CYP2E1, CYP3A43, DDX39A, DEFB107B, DES, DGAT2, EBI3, EIF1B, EMX2, EPHB1, ERFE, ERICH6, ERN2, ESRRB, ETAA1, F10, FADS6, FAM216B,
FAM222A, FBXO39, FCMR, FEM1A, FLACC1, FMO1, FNDC8, FSCN2, GARIN1A, GATA1, GATA3, GHRHR, GLIPR2, GLUD2, GML, GNAI2, GNAT2, GNAT3, GOLGA6C, GREP1, GRIN3B, GTF2F1, H2BC1, HAS1, HCRTR1,
HLA-DPA1, HNRNPF, HS3ST6, HTR3B, IL1A, IL1RAP, IMPG1, ITGA10, ITGA8, IZUMO3, KCNA5, KCNS1, KIAA1755, KIF12, KLF5, KLK7, KPNA1, KRT3, LDOC1, LEP, LHFPL7, LHX6, LMNTD1, LOC124903233, LOX,
LPA, LRRC56, LRRC72, LRRK2, LTF, LYNX1, MANF, MARCHF7, MAS1, MCCD1, MCHR2, MED11, MEIG1, MEIS3, MINAR2, MISP, MMEL1, MOBP, MPPED1, MPV17L, MSC, MSX1, MT1M, MTNR1B, MUC20,
MUCL1, MYBPHL, MYMK, MYO16, MYPN, NAP1L5, NIBAN3, NLRC4, NLRP14, NOD2, NOTCH1, NPIPA7, NPIPB12, NPPA, NPR3, NSG2, NT5DC4, OAS2, OAT, OLAH, OR11H4, OR2D3, OR56B1, OXT, P2RY4,
PAPPA, PAX5, PCDHGA2, PCDHGB3, PDE1A, PDLIM3, PDZD9, PDZRN4, PEAK3, PIK3C2G, PIWIL1, PLA2G4E, PLB1, PLEKHG7, PLEKHS1, PLVAP, PMCH, PRDM13, PRDM7, PRH2, PRSS21, PRSS36, PRSS38, PSMA8, PSTPIP1,
PTGS2, PTPRC, QPCT, RBM24, REC114, RFPL2, RGSL1, RNLS, ROM1, RPAP2, RPL10A, RPL3L, RSAD2, RUSC1, SCIMP, SCRG1, SERPINB8, SH3BP2, SIX6, SLC16A2, SLC22A16, SLC37A2, SLC39A12, SLC5A9, SLC6A2,
SLC6A20, SLITRK6, SNRPN, SOWAHD, SRPK3, SSBP4, ST6GALNAC1, STOML1, STX1A, SUN3, SYPL2, SYT15B, TARBP2, TAS2R19, TEKTL1, TET3, TEX19, TEX29, TGM5, THEM6, THPO, TMEM115, TMEM190, TMEM86B, TMIGD2,
TMPRSS5, TNFRSF6B, TNFSF10, TPBGL, TRAK2, TRPC5OS, TRPC7, TUBA3D, VSX2, VWA8, WFDC13, WNT11, WNT16, ZC3H11D, ZEB2, ZFP92, ZNF585B, ZNF681
